Molecular Renal Unclassfied Histology GSE85897 1
Homo sapiens, Enrichr library RNAseq Automatic GEO Signatures Human

Study: GSE85897
Set type: genes differentially expressed between conditions of a GEO RNA-seq study

Up-regulated or higher (250):
AC141272.1, ACHE, ADGRG1, ADORA1, ANKRD1, ANXA3, ARHGAP23, ARHGEF25, ARHGEF4, ARPC1B, ARSLP1, ATF3, B3GNT8, B4GALNT1, B4GALNT3, BAZ1B, BIN1, BORCS7-ASMT, BRSK1, C19orf81, C1orf116, C8orf48, CACNB3, CALU, CARD11,
CCIN, CCKBR, CCN3, CDC42EP2, CDC42EP5, CDH1, CDH9, CDK5R2, CDO1, CDR2L, CERCAM, CH17-212P11.4, CHN1, CHST3, CMTM3, CNTN2, COL11A1, COL12A1, COMP, CPAP, CRB2, CTD-2007N20.1, CTD-2550O8.5, CYP26A1, CYP26B1,
CYS1, DBNDD2, DCN, DHX35, DIAPH3, DLGAP2, ECEL1, EDAR, EDARADD, EEF1A2, ENGASE, EPHA4, FAM133A, FAM90A12, FBXL19, FNDC4, FOXF2, FREM2, FSTL3, FTLP14, GALNT7, GREB1L, GRIN1, GSC, HBEGF,
HECW1, HGFAC, HMGB1P3, HMGCLL1, HSPH1, ID4, IGFBP2, IGFBP6, IGHA1, IGHJ3, IGHM, IGHV1OR16-1, IGHV2-5, IGHV2-70, IGHV3-15, IGHV3-23, IGHV3-30, IGHV3-41, IGHV3-47, IGHV3-73, IGHV3-75, IGHV4-28, IGHV4-39, IGKJ4, IGKV1-17,
IGKV1D-12, IGKV1D-16, IGKV1D-27, IGKV1OR22-1, IGKV2OR22-4, IGKV3D-15, IGKV3D-20, IGKV3OR2-268, IGKV5-2, IGLC3, IGLC7, IGLJ3, IGLV2-11, IGLV2-23, IGLV2-5, IGLV2-8, IGLV3-10, IGLV3-25, IGLV3-9, IGLV4-69, IGLV5-37, IGLV5-45, IGLV6-57, IGLV9-49, INAVA,
INHBA, IRX1, ISL2, ITGBL1, ITM2C, JCHAIN, KCNH2, KCNK15, KIF26B, KIRREL1, KLK1, KREMEN2, KRT17P1, LAMP5, LCN10, LOXL4, LRRC32, LRRC4B, MAGEL2, MARVELD1, MATN3, MB21D2, MDK, MFAP2, MMP11,
MMP24, MMP28, MPP2, MYADM, NALF1, NAPSA, NAV2, NECTIN2, NELL1, NLGN4X, NPHS1, NPNT, NR4A2, NTF4, NTN1, NTNG1, OR2A20P, ORAI2, PABPC5, PAQR4, PCDH20, PCDHB6, PDGFA, PGM5P4, PIK3AP1,
PLEKHG4B, PLPP5, PLPPR3, PPP2R2C, PRAG1, PROCR, PROSER2, PRR15, PRR15L, PRRX2, PTK7, PTPRN2, PXDN, PYCR1, RAB3B, RAB6C-AS1, RAB6D, RGS2, RHBDF1, RNF144A, RP11-136C24.3, RP11-295P22.2, RP11-385J1.3, RP11-565P22.6, RP4-765C7.2,
RPP25, SAMD11, SEMA3D, SERINC5, SFT2D3, SHANK1, SIX1, SKAP1, SLC45A3, SLC52A3, SLC7A4, SMARCD2, SOCS3, SP6, SPEG, SPHK1, SPMIP4, SPMIP6, ST6GALNAC5, SULF1, SULF2, SV2A, SVIL, SYT16, SYT3,
TBX4, TFRC, THBD, TIMP2, TM4SF4, TMEM132C, TMEM151A, TNNC1, TPTE2P6, TTLL6, TWIST1, TWIST2, TXNDC5, UNC5A, VCAN, VWDE, WDR91, WNT2, WNT3, XKR6, ZFHX4, ZNF185, ZNF263, ZNF663P, ZNF853

Down-regulated or lower (250):
BMS1P13, IDH3G, NDRG1, NHEJ1, PTCHD4, SELENOP, KREMEN1, RERE, NTAN1P2, SLC22A4, DRICH1, ANGPTL2, GCLM, GGT1, SYT6, DYSF, ST6GAL1, OTUD3, NEK6, ENO1, MORN1, SORCS2, RP11-460N11.2, AHDC1, ZMYND12,
RNF186, ENPP7P8, RNF152, HSD3B2, ASPG, NBPF25P, HLA-DQA2, IL17RB, DNAJB3P, GSTA2, AC007326.1, ADA2, DDT, RP1-274L7.4, BIRC7, AK4, TNFRSF14, KCNJ4, NFIA, ALPI, MPI, ENPP1, SIRPAP1, TTC38, PKD2L1,
AMPD3, RP11-231P20.2, SULT1C5P, POTEC, PLAAT1, FAM20A, CEPT1, KHK, BLNK, PYROXD1, C22orf46P, ST8SIA5, SMIM10L2A, CLIC4, ADCY5, RFPL4A, TMEM174, HMGN3, MRPL40, SLC5A12, CDNF, PPP1R1A, SLC6A8, BBOX1, MAPK1,
AMER2, TTC36, RNPC3, RP11-241F15.10, PRUNE2, PLAAT4, PES1, CHST11, ABCB6, SARS1, AP000347.2, MIF, SLC30A8, RBX1, AHCYL1, LGALS12, PGK1P2, ADCY10P1, GPR155, ALDH3A2, SYTL2, PLAAT3, TRIM9, GPR88, REG3G,
TSLP, RP11-1280N14.3, TCEA3, SREBF1, DMGDH, SLC28A1, RP11-211N8.6, SACK1F, HCG4B, MFAP3L, FUNDC2, ANKS1B, SMPDL3A, ANKRD46, SNRPD3, CA8, SPOCK1, PRKAA2, PI4KA, AC005154.7, BAIAP2L2, TRIQK, SLC16A1, NME5, COL19A1,
PNPLA7, CRYBB3, BORCS7, ME3, SESN3, TRABD2B, CYP4F2, MTND4P24, CD274, GPT, CNTNAP3, GHR, FAM153A, TMEM252, ALMS1P1, ENPEP, MTCO1P40, ACSM5, FAM81B, GRINA, TMEM176A, KCNMA1, ST13, THPO, SASH1,
CLTCL1, GSTA4, NRAP, GUCD1, YBX2, DCSTAMP, GALNT9, ARFGAP3, SEC14L6, PC, CCDC159, CGNL1, ERMAP, NOVA1, MTCO3P22, SLC38A4, RBP5, SLC37A2, RHOC, CHIT1, CNTNAP3P5, TRPS1, HPS4, GSTA1, FBLN7,
UGT1A6, FUCA1, ASAP3, BHMT2, MTND4LP30, MME, RBKS, FBXO32, PPP1R16A, RP11-124L9.6, ZFP82, DDIT4L, GGT3P, SSR3, ST3GAL6, SYNDIG1, PER3, NPL, AC213203.1, HMGCL, APOC1, ACSM5P1, PPP2R3A, UGT1A8, EGF,
C1orf21, NLRP11, RP5-850E9.3, AGXT, ASCC2, DAB2, GPM6A, SERINC2, POLR3H, NLRP6, HABP2, PLAAT2, CETP, CCDC110, SCGB3A2, ARLN, AGMAT, DGCR6L, MUC20, CALB1, SCN1B, DCDC2B, NHSL1, AP000347.4, DDX11,
SLC47A2, MTND4LP5, ALDH3A1, PLIN2, DRAM2, NKAIN4, APOC4-APOC2, NKAIN1, KCNJ5, ABLIM3, TMEM26, SEC14L2, RP4-539M6.19, CYP2D7, GLB1L2, RNF19B, SDHAP3, VN1R51P, TMEM37, POTEI, BEX2, CTC-493P15.2, SOD2, SPIRE1, HNRNPA1P7
